Organism: Homo sapiens
Source: Enrichr library RummaGEO DrugPerturbations 2025
Set type: genes differentially expressed after treatment with a drug or compound
Resource: https://rummageo.com/

Up-regulated or higher (889):
ABHD5, ABL2, ACER2, ACO1, ACSL1, ACVR1, ADAM17, ADAMTS1, ADIPOR1, ADIPOR2, ADNP2, ADPGK, ADPRM, AFF3, AFG3L2, AHSA1, AIRIM, AK2, AKAP12, AKIRIN1, AKIRIN2, ALDH1A3, ALKAL2, ALKBH1, AMMECR1L,
ANKRD1, ANKRD12, ANKRD37, ANKRD40, ARF4, ARFGAP3, ARFGEF3, ARID4B, ARL13B, ARL14EPL, ARL5B, ARLN, ARMCX3, ARRDC3, ASNS, ASPG, ATF3, ATF4, ATG14, ATP1B1, ATP2A2, ATP6V1D, ATP6V1E1, ATP6V1G1, ATXN7,
AUNIP, B3GNT2, B4GALT4, BAG1, BAMBI, BASP1, BCL10, BCL11A, BCL11B, BCL2A1, BCL2L11, BCL6, BCL6B, BDNF, BFAR, BHLHE40, BIRC3, BLOC1S2, BMAL1, BMP2, BNC1, BNIP1, BNIP3, BNIP3L, BORCS7,
BRIP1, BTG1, BTG2, BTN3A3, BUD31, BZW2, C1orf52, C1S, C2orf80, C3orf52, C6orf89, C8orf33, CABYR, CACHD1, CACNA1B, CAMLG, CAMTA1, CASP3, CASP7, CBLL1, CBX4, CCDC174, CCDC59, CCL27, CCN2,
CCNG1, CCNG2, CCNH, CCNK, CCNL1, CCNP, CCNT1, CCNT2, CD274, CD55, CD69, CDC14A, CDC37L1, CDC42SE1, CDK7, CDKN2AIP, CDR2, CEBPD, CEBPG, CELF1, CEMIP2, CERS2, CFAP298-TCP10L, CFAP96, CHCHD3,
CHCHD7, CHIC2, CHKA, CHMP1B, CHORDC1, CHST11, CHSY1, CISD1, CITED2, CKS2, CLDN1, CLEC1B, CNBP, CNKSR3, CNOT4, CNOT8, CNST, COLEC11, COQ10A, COQ10B, CORO1C, CPEB4, CPM, CPSF6, CREB3L2,
CREBRF, CREM, CRIM1, CRISPLD2, CRK, CRKL, CRTAP, CRY1, CSGALNACT2, CSNK2A2, CSRNP2, CSRP2, CTAGE6, CTHRC1, CTNNB1, CTPS1, CWC25, CXCL2, CXCL3, CXCL8, CXCR4, CXXC1, CYCS, CYP20A1, CYP27B1,
DCAF1, DCP1A, DCUN1D3, DDIT3, DDIT4, DDTL, DDX24, DDX47, DDX5, DDX50, DDX56, DENND5A, DERL1, DGKE, DHX34, DIAPH1, DIPK2A, DISP3, DKK1, DLGAP3, DMAP1, DNAJB6, DNAJB9, DNAJC2, DNAJC25,
DNAJC5, DPM1, DSCAM, DUSP10, DUSP12, DUSP5, DUSP6, DYNLL1, DYRK3, E2F3, E2F6, EAF1, EBLN2, ECD, EDA2R, EEF1A1, EFNB2, EGFR, EGLN1, EGR1, EGR2, EGR3, EIF1, EIF1B, EIF2AK3,
EIF3A, EIF3J, EIF3L, EIF4A1, EIF4A3, EIF5, ELL2, ELOA, ENC1, ENY2, EPC1, EPHA4, ERC2, ERN1, ERO1A, ERRFI1, ESM1, ETS1, ETV3, ETV5, EVI2A, EXOC8, EZH2, F3, FAM107B,
FAM133B, FAM13A, FAM161B, FAM162A, FAM222A, FAM24B, FAM53C, FASTKD5, FBXL12, FBXO30, FBXO32, FBXO33, FBXO34, FBXO8, FEM1C, FERMT2, FGF5, FGFR1OP2, FNIP2, FOS, FOSL2, FOXC1, FOXO3, FRAT2, FTH1,
FUBP1, FZD7, GABARAPL1, GABRE, GADD45A, GAN, GAREM1, GATA6, GCLM, GCNA, GCNT2, GCSAM, GFOD1, GHITM, GLCCI1, GLRX, GLUL, GMNN, GNE, GNL2, GNL3, GNRH1, GOLGA6C, GOLT1B, GORASP2,
GOT2, GPR146, GPR176, GPR183, GPRC5A, GRAMD1B, GRPEL1, GSR, GTF2B, GTF2IRD2B, GTPBP4, GZF1, HADHB, HAPSTR1, HAS3, HBEGF, HBP1, HDAC9, HECA, HECW2, HHEX, HILPDA, HINT1, HIVEP2, HNRNPDL,
HOOK2, HSPA14, HSPA9, HSPB8, HTD2, HTN1, HTR7, ID2, IDI1, IFI44, IFIH1, IFIT1, IFIT2, IFIT3, IFNB1, IFRD1, IGBP1, IL12A, IL18, IL1A, IL1B, IL1RAP, IL20RB, IL33R, ILF2,
ILKAP, IMMP2L, ING1, INHBA, INO80, INSIG1, INSIG2, IPMK, IRF2BP2, IRS2, ISCA1, IST1, ITGB3, ITPR1, IVNS1ABP, JUND, KANSL1L, KANSL2, KARS1, KBTBD2, KBTBD8, KCMF1, KCNJ14, KCTD6, KCTD7,
KCTD9, KDELR2, KDM3A, KDM4C, KDSR, KHDC4, KHDRBS3, KITLG, KLF10, KLF11, KLF4, KLF5, KLF7, KLHL11, KLHL15, KLHL24, KPNA4, KPNA6, KRABD4, LAMTOR5, LATS2, LDHA, LHFPL2, LIN7C, LMO4,
LNX2, LOC102724023, LOC102724428, LONP1, LOX, LRRC2, LSM12, LURAP1L, LUZP1, LYAR, M6PR, MACIR, MACO1, MAP1LC3B, MAP2K1, MAP3K8, MAP4K4, MAPRE1, MAST4, MB21D2, MCL1, MCPH1, MED28, METTL24, MEX3B,
MFSD11, MIMS1, MLLT11, MMP10, MOAP1, MOGAT1, MOSMO, MRPS5, MSANTD3, MSX1, MTHFD2, MTMR10, MUC13, MXD1, MXI1, MYC, MYCT1, MYH10, MYL12B, MYLIP, MYO1E, NAMPT, NASP, NAT8, NAV3,
NCEH1, NDEL1, NDRG1, NEDD4L, NFATC2, NFE2L2, NFIL3, NFKBIZ, NGDN, NIPAL1, NKX3-1, NLK, NMT2, NOCT, NOLC1, NPHP3, NPIPA8, NQO1, NR3C2, NR4A2, NR4A3, NRBF2, NRIP1, NSUN2, NT5DC3,
NUAK1, NUDT15, NUDT19, NUFIP2, NUP58, NUP98, OAT, OFD1, OPTN, OR10AC1, OR4D1, ORC6, OSBP, OSER1, OTUD1, OTUD3, OXSR1, P2RY6, P4HA1, PA2G4, PABIR3, PABPC1, PABPC4, PAIP2, PALM2AKAP2,
PANK2, PAPPA2, PARP6, PATL1, PBDC1, PBX3, PCBP2, PCDH10, PCF11, PCID2, PDCD4, PDCD5, PDE12, PDHX, PDPK1, PEA15, PELI1, PELO, PEX19, PGAM4, PGK1, PHF5A, PHLDA1, PHLPP1, PIGA,
PIP5K1A, PIR, PITHD1, PITPNA, PITRM1, PLAGL2, PLIN4, PLOD2, PLPP3, PLPP5, PMAIP1, PNN, PNO1, PNPLA8, PNRC1, POGZ, POLR1D, POLR1E, POLR2D, POMZP3, PPM1D, PPP1R15A, PPP1R15B, PPP1R3B, PPP1R3C,
PPP2CB, PPP3CC, PPP4R2, PRDM2, PRDM4, PRELID3A, PRELP, PRKCE, PROX1, PRPF38A, PRPF38B, PRR5L, PRSS35, PSAT1, PSEN1, PSMA5, PSMB7, PSMD11, PSMD14, PSMD7, PTDSS1, PTGER4, PTGS2, PTP4A1, PTRH2,
PTS, PUM3, PYGL, RAB2B, RAB33B, RAB5A, RAB5B, RAB9A, RABGEF1, RAN, RAP2A, RAP2B, RAPH1, RASSF3, RBBP5, RBBP6, RBM12, RBM15, RBM22, RBM7, RCAN1, RCBTB2, RDH10, RELL1, RGMB,
RGS10, RGS2, RHEB, RIOK3, RIPOR2, RLF, RMC1, RNASE3, RNASE7, RND3, RNF10, RNF103, RNF111, RNF138, RNF185, RNF19B, RNF24, RNMT, RORA, ROS1, RPL22L1, RPL6, RPRD1B, RPS6KA5, RSAD2,
RSBN1, RSL1D1, RSRC2, RSRP1, RUNX1, RYBP, S100A14, S1PR3, SAFB, SAMD4A, SAMD8, SAMSN1, SAMTOR, SAP18, SAP30, SAR1A, SAV1, SBDS, SCAF4, SCIN, SDC4, SDE2, SDHD, SEC24A, SELE,
SELENOK, SELENOS, SERPINB2, SERPINB8, SERTAD2, SF3B6, SFT2D1, SGK1, SH3KBP1, SH3RF1, SIAH2, SIN3A, SINHCAF, SIRT1, SLBP, SLC16A1, SLC19A2, SLC1A4, SLC23A1, SLC25A21, SLC25A33, SLC25A36, SLC25A48, SLC2A12, SLC2A3,
SLC30A1, SLC38A1, SLC38A3, SLC39A14, SLC39A9, SLC41A1, SLC71A2, SLC7A6, SLFN12, SLU7, SMAGP, SMAP1, SMN1, SMN2, SMNDC1, SNAPC1, SNIP1, SNRPD3, SNX11, SOCS6, SOD2, SORBS1, SOWAHC, SPATS2, SPECC1,
SPIRE1, SPOP, SPRTN, SPRY2, SPRY4, SPTSSA, SPTY2D1, SPX, SRFBP1, SRGN, SRP19, SRRM1, SRSF3, SRSF5, SRSF6, SRSF7, SRSF9, SRXN1, SS18, SS18L1, SSMEM1, SSTR1, STAM, STARD4, STARD5,
STC1, STOM, STX11, STX3, STX6, SUCO, SV2B, SWAP70, SYDE2, SYS1, TAF13, TAF1D, TAF3, TBC1D22B, TBP, TBPL1, TBX3, TCAF2, TENT4A, TENT5C, TERF2IP, TEX10, TEX14, TFEC, TFRC,
THRAP3, TIFA, TIGAR, TIPARP, TLE4, TLK2, TLR4, TMA16, TMBIM6, TMEM167B, TMEM170A, TMEM171, TMEM243, TMEM39A, TMEM87A, TMX2, TNFAIP3, TNFRSF10A, TNFRSF10B, TNFRSF10D, TNFSF9, TOB1, TOR1AIP1, TOR1AIP2, TOX4,
TP53BP2, TPT1, TRA2B, TRIAP1, TRIB1, TRIM36, TRIM4, TRIM5, TRIM52, TRIM9, TRIML2, TRMT10C, TRNP1, TSC22D1, TSC22D2, TSG101, TSPYL1, TSPYL2, TSR1, TSTD2, TULP3, TXLNG, TXNL1, TXNL4B, TXNRD1,
UAP1, UBC, UBE2D1, UBE2N, UBE2R2, UBE2Z, UCHL3, UFM1, UGCG, UIMC1, ULBP3, UPF3B, UQCRC2, USP3, USP39, USP42, USP50, USP53, UST, UTP11, UTP14A, UTP4, VDAC1, VDAC2, VEGFA,
VEGFC, VGLL3, VGLL4, VSIG2, VWA5A, WAC, WBP11, WDR43, WDR47, WHAMM, WIPF2, WIPI1, WLS, WNT2B, WSB1, WTAP, XBP1, YARS2, YPEL2, YPEL5, YRDC, YTHDF2, YWHAG, YY1AP1, ZBTB1,
ZBTB2, ZBTB21, ZBTB34, ZBTB35, ZBTB43, ZBTB5, ZCCHC2, ZCCHC3, ZCCHC4, ZCCHC8, ZFP36, ZFP36L1, ZKSCAN5, ZNF121, ZNF160, ZNF202, ZNF207, ZNF26, ZNF263, ZNF292, ZNF3, ZNF317, ZNF394, ZNF503, ZNF654,
ZNF674, ZNF697, ZNF703, ZNF721, ZNF770, ZNF789, ZNF875, ZNF92, ZNFX1, ZPR1, ZRANB1, ZSCAN9, ZSWIM6, ZXDB

Down-regulated or lower (409):
BTN3A3, ZKSCAN4, PLCL2, GPLD1, GNG11, ARHGAP11A, GINS1, ZFP37, UMPS, SLC22A15, TLR1, MAGED4, TMT1A, SLC24A1, MN1, MRPS16, TRIM45, ZNF221, LTB, FZD2, BCL2L15, FAM76A, GDF5, AQP11, CHD7,
HOXA10, SCTR, MASP2, C12orf60, KLLN, GIT2, GIMAP6, PMS2, MTCL3, P2RY13, NUDT4B, TBX18, SMIM8, PRC1, GAB3, GRAP2, TCERG1L, CRTAC1, CCDC71L, CLDN11, CPT2, TUBG2, TRIM6-TRIM34, GOLGA8J, RUBCNL,
TMTC4, TIMM8A, DNAJC28, ZNF77, FAM180B, VPS33A, VAX2, MUC5B, ZNF608, PSRC1, RASD1, HOXB6, EXTL1, DLGAP5, THBS1, DUSP4, SFXN2, DUSP19, HSPA1L, LRRC18, FLVCR2, VANGL1, JAML, CRYGS, ZBTB9,
MFSD6, TRABD2A, TSEN2, RSKR, CFHR3, RASSF9, CMTM4, PAOX, ZFHX4, TIPE3, UNC119B, ZNF195, PRICKLE2, GJC3, SIX5, CDK5R2, CDS2, PDP2, ZNF624, ZNF680, ARPIN-AP3S2, ZKSCAN3, RHOBTB1, SYNE3, CDCA7,
GIN1, ZNF2, KBTBD6, SNX31, TSPYL4, KIF20A, BMP15, RCAN3, PCDHGA6, ST3GAL5, ZNF485, F11R, C19orf12, SPECC1L, MPHOSPH8, ZSCAN20, POLR3B, CSTF2T, ZNF684, ATL1, KLK4, ANKRD44, HOXA1, BLTP3A, TAS2R50,
SIM1, ZMYM1, ATP6V0A1, SNRK, LYN, PCTP, MCEE, EPSTI1, KLHL3, NSD1, SULT1A4, ZNF658, SETD6, IFT54, SEPHS1, HOXC4, SYT8, ALDH1B1, KBTBD7, ZSCAN29, GRHL2, C3AR1, F8A1, MAGEH1, SH3TC2,
MLYCD, PIK3CG, TIRAP, PIGM, KCNA2, PDE10A, FITM2, SIRPD, TMCC1, FOXD4L1, WDR27, MAGEF1, COX18, RIMBP3, GCNT1, TRMT5, NOL4L, TRIM66, TCEANC2, RECK, ARHGAP35, MRTFB, C15orf61, KRABD2, ADRB1,
PAQR8, ZBTB14, ZNF792, POLG2, MEIS1, PTCD2, HOXC9, BRI3BP, SLC35B3, ELAC1, CCBE1, UROS, FAN1, ADRA1B, DSTYK, KAT14, PDE4B, GIMAP4, HOMEZ, CCDC180, LRRC1, SLC16A8, ARHGAP9, GPAM, NOPCHAP1,
OR11H4, KNOP1, PANK1, CCNB1, EYA1, TAC4, LBHD1, CMKLR1, TIGD2, FICD, CDH23, AK4, GOLGA8T, ZNF691, MLKL, GOLGA8H, KICS2, C1orf74, RAD51D, FUT4, ACTRT3, LIN7A, TRAM2, TRPM6, RPA3,
IQCM, DHFR2, TRERF1, ZNF506, ZNF606, SYT12, ADGRF3, RWDD3, GIMAP7, SPDYE2, ANKRD53, RTL5, NLRC3, SLC25A15, LRRC32, SHC3, C19orf81, ZNF514, ZNF285, OR2M4, HOXB5, FBXO43, MTMR4, RNASEL, SMAP2,
KSR2, PLEKHG1, MPP3, SLC67A2, BORCS5, ETFBKMT, IQCC, ZBED8L, SKIDA1, PTPRJ, MANSC1, BCDIN3D, FANCF, PGBD1, ZSCAN12, PIANP, LRR1, PPARGC1B, TPM1, CHAMP1, B3GALT9, ACVR2B, CHRFAM7A, SHROOM4, CCN5,
ETAA1, DIXDC1, FAM120B, C2orf68, TACSTD2, FBXO21, CASP8, KLHL33, PARD6B, PAAF1, DLX1, USP17L2, FOXL2NB, PAPLN, USP27X, TNRC6A, NBPF3, IRGM, CD93, NR5A2, ZNF619, PET117, IFT70B, LCMT2, ZNF441,
ZNF416, ZNF772, USP51, SGPP2, ZKSCAN2, KLF15, AURKA, INSYN2B, CFAP141, ADAT2, AGGF1, ZNF827, RBSN, FBXW2, NBPF1, TACR1, RBP5, INPP5B, H2BC4, PRR33, GVQW3, CEACAM6, DMAC1, MOCS3, NFIA,
ALX1, SLITRK5, C8orf48, POLE2, TMPRSS2, ZNF699, SLC25A53, GAS2, FAM241B, METTL18, SHF, COLQ, APH1B, ACHE, TXNIP, ZNF212, HTR1D, LRRC51, KLHL36, DUSP18, TMEM42, PECAM1, ZNF549, NHSL2, ANO9,
KRT79, CRYBG1, GPRASP2, CCDC121, WDR5B, SAMHD1, ALDH6A1, ADAMTS9, PDK4, FBN2, TADA2A, HEATR6, KCTD18, WDR31, VSIG10, MEGF11, ZSWIM7, SYTL4, MKI67, ADAMTS18, SYT15B, OTX1, PEX12, PRICKLE1, ANP32A,
LRRC9, FDXACB1, TRANK1, GIMAP8, PARM1, ZSCAN32, PDE6C, OR52J3, GRAPL, P2RY2, AGRP, TCF19, FAM78A, USP40, USH2A, GIMAP1, PYDC1, TRIM25, DYRK2, LAMC2, SP8, TIGD6, RTL8B, SPDYE1, ZNF57,
TRIM17, UCN, LIN28B, NEIL3, CMPK2, NAP1L2, POLA2, GPRASP1, UXT

Gene set: GSE186471 1 V 0 CARNOSOL HUMAN
Study: GSE186471
